Pentamidine (isethionate)_AN3 CA
Homo sapiens, Harmonizome dataset Tahoe Therapeutics Tahoe 100M Perturbation Atlas

Pentamidine (isethionate) perturbation in AN3 CA cell line (Tahoe Therapeutics)

Set type: drug perturbation
Association: gene-drug perturbation associations by differential expression of gene following drug perturbation
Measurement: gene expression by RNA-seq

Increased expression (100):
VIM, PRKG1, CADM2, MGP, HSP90AB1, TSHZ2, MEOX2, PEG10, PHF21A, IMMP2L, COL1A2, TMSB4X, KMT2C, EIF3A, B3GALT1, TPK1, SOX4, YBX1, HSP90B1, NFIB, SCD, TEAD1, GPC6, AKAP9, LPP,
TRERF1, RNF130, DEK, EXT1, CHD1, RPL5, NBEA, KPNB1, MAML2, CUL3, RBM25, B2M, NIN, YWHAE, TOP1, QKI, CALR, GBE1, PLS3, SSBP2, MAP3K2, GMDS, EGLN1, KAZN, SUCO,
UBE2D2, UBE3A, DIDO1, UTRN, LATS2, RBPJ, ARHGEF12, GLS2, JMJD1C, MEST, PCM1, SHROOM3, PTMA, MXI1, TOMM20, FCHSD2, SKP1, KMT2E, MSRA, RPL14, FAM13A, HBS1L, LARS1, MBD5, KDM4C,
HMGA2, UBE2E1, MLLT10, URI1, ZFHX3, NKD1, TPR, TRIM9, CAMK2D, NAP1L1, ACTN4, PSMD2, KPNA4, HOOK3, SLC35E1, INO80, FTL, SH3BGRL, ZC3HAV1, TENM3, TBC1D32, ALCAM, CCT4, ZNF33A, PIAS1

Decreased expression (100):
- HNRNPU (heterogeneous nuclear ribonucleoprotein U)
- EEF1A1 (eukaryotic translation elongation factor 1 alpha 1)
- RPS2 (ribosomal protein S2)
- HMGB2 (high mobility group box 2)
- MT2A (metallothionein 2A)
- TBL1XR1 (TBL1X/Y related 1)
- MKI67 (marker of proliferation Ki-67)
- ERO1A (endoplasmic reticulum oxidoreductase 1 alpha)
- ZNF292 (zinc finger protein 292)
- IER3 (immediate early response 3)
- H1-4 (H1.4 linker histone, cluster member)
- CKAP5 (cytoskeleton associated protein 5)
- RACK1 (receptor for activated C kinase 1)
- IGF2 (insulin like growth factor 2)
- SBF2 (SET binding factor 2)
- RPL35A (ribosomal protein L35a)
- PRKDC (protein kinase, DNA-activated, catalytic subunit)
- CLTC (clathrin heavy chain)
- CENPF (centromere protein F)
- RHEB (Ras homolog, mTORC1 binding)
- TOP2A (DNA topoisomerase II alpha)
- RPS18 (ribosomal protein S18)
- GSE1 (Gse1 coiled-coil protein)
- BTBD3 (BTB domain containing 3)
- PDE10A (phosphodiesterase 10A)
- SFSWAP (splicing factor SWAP)
- ARL6IP1 (ARL6 interacting reticulophagy regulator 1)
- PDE4D (phosphodiesterase 4D)
- PARD3 (par-3 family cell polarity regulator)
- RPS23 (ribosomal protein S23)
- ZEB1 (zinc finger E-box binding homeobox 1)
- RPL11 (ribosomal protein L11)
- CAMTA1 (calmodulin binding transcription activator 1)
- HMGA1 (high mobility group AT-hook 1)
- RPL9 (ribosomal protein L9)
- KMT2A (lysine methyltransferase 2A)
- GLG1 (golgi glycoprotein 1)
- SEMA6A (semaphorin 6A)
- NCAPD2 (non-SMC condensin I complex subunit D2)
- SFTPA2 (surfactant protein A2)
- ASPM (assembly factor for spindle microtubules)
- TPX2 (TPX2 microtubule nucleation factor)
- SQSTM1 (sequestosome 1)
- SON (SON DNA and RNA binding protein)
- RPL31 (ribosomal protein L31)
- AGAP1 (ArfGAP with GTPase domain, ankyrin repeat and PH domain 1)
- TIAM2 (TIAM Rac1 associated GEF 2)
- CENPE (centromere protein E)
- AHCYL2 (adenosylhomocysteinase like 2)
- ZFP36L1 (ZFP36 like 1 zinc finger CCCH-type)
- BNIP3 (BCL2 interacting protein 3)
- ID2 (inhibitor of DNA binding 2)
- FOXK2 (forkhead box K2)
- TSC22D2 (TSC22 domain family member 2)
- PACSIN2 (protein kinase C and casein kinase substrate in neurons 2)
- USP13 (ubiquitin specific peptidase 13)
- IRF2BP2 (interferon regulatory factor 2 binding protein 2)
- USP34 (ubiquitin specific peptidase 34)
- ATP5F1B (ATP synthase F1 subunit beta)
- PELI1 (pellino E3 ubiquitin protein ligase 1)
- PRRC2C (proline rich coiled-coil 2C)
- CDC73 (cell division cycle 73)
- DCP2 (decapping mRNA 2)
- SMG1 (SMG1 nonsense mediated mRNA decay associated PI3K related kinase)
- PTP4A1 (protein tyrosine phosphatase 4A1)
- BCAS3 (BCAS3 microtubule associated cell migration factor)
- LIMS1 (LIM zinc finger domain containing 1)
- PTP4A2 (protein tyrosine phosphatase 4A2)
- SPAG9 (sperm associated antigen 9)
- RPS27 (ribosomal protein S27)
- ARL15 (ARF like GTPase 15)
- CECR2 (CECR2 histone acetyl-lysine reader)
- STXBP5 (syntaxin binding protein 5)
- ANKRD17 (ankyrin repeat domain 17)
- GAPDH (glyceraldehyde-3-phosphate dehydrogenase)
- RPL17-C18orf32 (RPL17-C18orf32 readthrough)
- BRD4 (bromodomain containing 4)
- SPTAN1 (spectrin alpha, non-erythrocytic 1)
- RPS15 (ribosomal protein S15)
- UBC (ubiquitin C)
- STX8 (syntaxin 8)
- ARFGEF2 (ARF guanine nucleotide exchange factor 2)
- H3-3B (H3.3 histone B)
- ETFA (electron transfer flavoprotein subunit alpha)
- RPL26 (ribosomal protein L26)
- ZBTB20 (zinc finger and BTB domain containing 20)
- UQCRB (ubiquinol-cytochrome c reductase binding protein)
- JMY (junction mediating and regulatory protein, p53 cofactor)
- TTC3 (tetratricopeptide repeat domain 3)
- SMARCC1 (SWI/SNF related BAF chromatin remodeling complex subunit C1)
- HSPD1 (heat shock protein family D (Hsp60) member 1)
- NUP98 (nucleoporin 98 and 96 precursor)
- THOC2 (THO complex subunit 2)
- LOC112694756 (uncharaterized LOC112694756)
- INPP4B (inositol polyphosphate-4-phosphatase type II B)
- TLK1 (tousled like kinase 1)
- CCNA2 (cyclin A2)
- ROCK1 (Rho associated coiled-coil containing protein kinase 1)
- RACGAP1 (Rac GTPase activating protein 1)
- SCLT1 (sodium channel and clathrin linker 1)
